# POU2AF1 OE MOUSE GSE12421 CREEDSID GENE 2313 UP

Organism: Mus musculus (genes given as human orthologs)
Source: ChEA3 benchmark signatures
Content: genes that go up after a single transcription factor is knocked out, knocked down or overexpressed (GEO study)

Genes (249):
ABHD2, ACBD5, ADAT2, AGAP3, AGO2, AHI1, ALG3, ANKLE2, ARF3, ARFGAP1, ARHGDIG, ASGR2, ASIC2, ATIC, ATL2, BAG3, BCAM, BDH1, BIRC2, BLNK, BPNT1, BSPRY, BTRC, C2, CAAP1,
CALML3, CASP8AP2, CCL5, CD24, CDAN1, CDKN2B, CELSR1, CHD1L, CHD3, CHD4, CHEK2, CHN1, CIRSR, CLEC7A, COA5, COPS9, COX14, CSRP1, CTBP1, CUX1, CXXC1, DERL3, DHCR7, DMXL2, DOLPP1,
DPM2, DPP7, DTX3, DYNC1I1, DYNLT5, EBP, ECHS1, EEF2, EGLN2, EPHB6, ERH, ERI1, ESM1, FAM174B, FAM227A, FKBP14, FKBP4, FOXK2, FPGS, FZD2, GAB1, GABARAPL1, GALNTL5, GAPDH, GATM,
GCH1, GCSAM, GFER, GLCCI1, GNAZ, GRIK3, GRIN2A, GSTA4, GTF2E1, GTF2H3, H1-8, HAUS1, HAUS8, HDAC7, HIVEP3, HNRNPA0, HNRNPH1, HOXA5, HOXC13, HPGDS, HSPA8, IFNG, IGLL1, IL9R, ISL2,
ITGA9, IYD, KARS1, KCNA3, KCNJ13, KCNK4, KLF15, KLHL2, KLRG1, LIMD1, LIMD2, LRPAP1, LYZL4, MAP2K1, MAPRE1, MCUB, MED9, METTL5, MMP8, MRGBP, MRPL1, MRPL10, MRPS10, MSRB1, MTARC2,
MTCP1, MUC2, MVB12A, MYH11, NAP1L5, NCOA1, NDUFA8, NDUFA9, NENF, NHP2, NKX2-6, NNMT, NR0B1, NR1I3, NSA2, NT5C2, NUP88, OC90, ODF1, OMG, P3H1, PARP2, PBDC1, PCDH9, PDXK,
PECR, PHGR1, PHLPP1, PITX1, PLA1A, PLEKHG2, PLEKHH2, PLEKHO1, POC1A, POLR1F, POMP, PPP1R37, PPP1R7, PPRC1, PRAM1, PRDM9, PREP, PRMT5, PRPS1, PSTK, PTPN3, PXT1, RAD1, RAD51D, RASSF3,
RBM20, RCE1, REXO1, RFPL4A, RGS14, RGS16, RHEB, RHOJ, RING1, RLF, RNF139, RNF150, RPIA, RPL9, RS1, RSAD1, SAXO4, SCN11A, SCRG1, SEMA7A, SERF1A, SERPINB2, SH2D1A, SLAIN2, SLC15A3,
SLC1A7, SLC38A1, SLC44A4, SLC8B1, SLX9, SORBS1, SP3, SPCS3, SPINT2, SPRY4, SRP9, SRSF5, SUMO3, TADA3, TAF6, TAF7, TATDN3, TAX1BP3, TEP1, THAP3, THSD1, TIMM9, TMCO5B, TMEM147, TMEM216,
TMEM263, TMPRSS5, TNFRSF13C, TPO, TREX2, TRIM16, TRMT5, TRPC4AP, TRPM6, TRRAP, TSIX, TSPAN1, TUBGCP2, UNC5B, VPS18, VPS39, VPS50, ZBED6, ZBTB8A, ZC3H8, ZDHHC14, ZGPAT, ZSCAN5B, ZSWIM3
